Organism: Homo sapiens
Source: Enrichr library Old CMAP
Set type: genes differentially expressed after treatment with a drug or compound
Resource: http://www.broadinstitute.org/cmap/

Up-regulated or higher (100):
- FKBP2 (FKBP prolyl isomerase 2)
- CDK5 (cyclin dependent kinase 5)
- ID3 (inhibitor of DNA binding 3)
- KDM8 (lysine demethylase 8 (putative))
- QTRT1 (queuine tRNA-ribosyltransferase catalytic subunit 1)
- B4GALNT1 (beta-1,4-N-acetyl-galactosaminyltransferase 1)
- STAT1 (signal transducer and activator of transcription 1)
- PPME1 (protein phosphatase methylesterase 1)
- GGA2 (golgi associated, gamma adaptin ear containing, ARF binding protein 2)
- H2AZ2 (H2A.Z variant histone 2)
- PIK3R3 (phosphoinositide-3-kinase regulatory subunit 3)
- ZNF580 (zinc finger protein 580)
- PTPN7 (protein tyrosine phosphatase non-receptor type 7)
- DND1 (DND microRNA-mediated repression inhibitor 1)
- TNS2 (tensin 2)
- NR4A1 (nuclear receptor subfamily 4 group A member 1)
- PSMB10 (proteasome 20S subunit beta 10)
- ADAP1 (ArfGAP with dual PH domains 1)
- GDF11 (growth differentiation factor 11)
- CTAGE9 (CTAGE family member 9)
- LRFN4 (leucine rich repeat and fibronectin type III domain containing 4)
- RUNDC3A (RUN domain containing 3A)
- SIDT2 (SID1 transmembrane family member 2)
- APBA2 (amyloid beta precursor protein binding family A member 2)
- CALU (calumenin)
- TTLL4 (tubulin tyrosine ligase like 4)
- PGP (phosphoglycolate phosphatase)
- ZDHHC3 (zDHHC palmitoyltransferase 3)
- VIPR1 (vasoactive intestinal peptide receptor 1)
- KIR3DS1 (killer cell immunoglobulin like receptor, three Ig domains and short cytoplasmic tail 1)
- JOSD1 (Josephin domain containing 1)
- BAHCC1 (BAH domain and coiled-coil containing 1)
- MYL10 (myosin light chain 10)
- PTGS1 (prostaglandin-endoperoxide synthase 1)
- HCFC1R1 (host cell factor C1 regulator 1)
- STMN1 (stathmin 1)
- ELMO2 (engulfment and cell motility 2)
- TINF2 (TERF1 interacting nuclear factor 2)
- PPIL2 (peptidylprolyl isomerase like 2)
- ATG13 (autophagy related 13)
- HTR4 (5-hydroxytryptamine receptor 4)
- SIL1 (SIL1 nucleotide exchange factor)
- MMP25 (matrix metallopeptidase 25)
- HNRNPUL1 (heterogeneous nuclear ribonucleoprotein U like 1)
- PCGF1 (polycomb group ring finger 1)
- FUT2 (fucosyltransferase 2 (H blood group))
- TNFAIP1 (TNF alpha induced protein 1)
- ZNF286A (zinc finger protein 286A)
- DDA1 (DET1 and DDB1 associated 1)
- PLCD1 (phospholipase C delta 1)
- SCAMP4 (secretory carrier membrane protein 4)
- TPT1 (tumor protein, translationally-controlled 1)
- OLFM1 (olfactomedin 1)
- DDAH2 (DDAH family member 2, ADMA-independent)
- EXOC3 (exocyst complex component 3)
- TMED1 (transmembrane p24 trafficking protein 1)
- MED14 (mediator complex subunit 14)
- IL1RAPL2 (interleukin 1 receptor accessory protein like 2)
- PTOV1 (PTOV1 extended AT-hook containing adaptor protein)
- ZBTB40 (zinc finger and BTB domain containing 40)
- GADD45B (growth arrest and DNA damage inducible beta)
- CDK5RAP2 (CDK5 regulatory subunit associated protein 2)
- DHPS (deoxyhypusine synthase)
- BTN2A1 (butyrophilin subfamily 2 member A1)
- ARPC4 (actin related protein 2/3 complex subunit 4)
- MMACHC (metabolism of cobalamin associated C)
- CCDC85B (coiled-coil domain containing 85B)
- WDR13 (WD repeat domain 13)
- EFNA1 (ephrin A1)
- NDRG2 (NDRG family member 2)
- ELF4 (E74 like ETS transcription factor 4)
- RIPOR1 (RHO family interacting cell polarization regulator 1)
- UBL3 (ubiquitin like 3)
- ANKRD40 (ankyrin repeat domain 40)
- ARNT (aryl hydrocarbon receptor nuclear translocator)
- NPRL2 (NPR2 like, GATOR1 complex subunit)
- SPON2 (spondin 2)
- KHK (ketohexokinase)
- CHRNA3 (cholinergic receptor nicotinic alpha 3 subunit)
- MST1 (macrophage stimulating 1)
- EPS8L1 (EPS8 signaling adaptor L1)
- NDUFA7 (NADH:ubiquinone oxidoreductase subunit A7)
- TSPAN32 (tetraspanin 32)
- CALM1 (calmodulin 1)
- CSNK1G2 (casein kinase 1 gamma 2)
- FOLR2 (folate receptor beta)
- MT1HL1 (metallothionein 1H like 1)
- TNFRSF21 (TNF receptor superfamily member 21)
- ZNF500 (zinc finger protein 500)
- LDLR (low density lipoprotein receptor)
- CYP1B1 (cytochrome P450 family 1 subfamily B member 1)
- PIGZ (phosphatidylinositol glycan anchor biosynthesis class Z (Gwada blood group))
- STN1 (STN1 subunit of CST complex)
- LOC100289563
- NELFE (negative elongation factor complex member E)
- NDUFAF4 (NADH:ubiquinone oxidoreductase complex assembly factor 4)
- NMT1 (N-myristoyltransferase 1)
- MEF2A (myocyte enhancer factor 2A)
- SEM1 (SEM1 26S proteasome subunit)
- CYP1A1 (cytochrome P450 family 1 subfamily A member 1)

Down-regulated or lower (100):
- A4GNT (alpha-1,4-N-acetylglucosaminyltransferase)
- ACVR2B (activin A receptor type 2B)
- ADORA3 (adenosine A3 receptor)
- ANKRA2 (ankyrin repeat family A member 2)
- APOB (apolipoprotein B)
- BBOF1 (basal body orientation factor 1)
- BCKDHA (branched chain keto acid dehydrogenase E1 subunit alpha)
- BEGAIN (brain enriched guanylate kinase associated)
- C1QTNF1 (C1q and TNF related 1)
- C6orf47 (chromosome 6 open reading frame 47)
- CCL19 (C-C motif chemokine ligand 19)
- CCR9 (C-C motif chemokine receptor 9)
- CD3D (CD3 delta subunit of T-cell receptor complex)
- CENPE (centromere protein E)
- CFAP70 (cilia and flagella associated protein 70)
- CFAP74 (cilia and flagella associated protein 74)
- CHGB (chromogranin B)
- CHST1 (carbohydrate sulfotransferase 1)
- CLCA1 (chloride channel accessory 1)
- CNTN1 (contactin 1)
- CORT (cortistatin)
- CPB1 (carboxypeptidase B1)
- CREB3L2 (cAMP responsive element binding protein 3 like 2)
- DHRS9 (dehydrogenase/reductase 9)
- DISC1 (DISC1 scaffold protein)
- ELP6 (elongator acetyltransferase complex subunit 6)
- ETV7 (ETS variant transcription factor 7)
- EVX1 (even-skipped homeobox 1)
- EXTL2 (exostosin like glycosyltransferase 2)
- FAM153A (family with sequence similarity 153 member A)
- FOXN3-AS2 (FOXN3 antisense RNA 2)
- FRAS1 (Fraser extracellular matrix complex subunit 1)
- GCKR (glucokinase regulator)
- GLRA2 (glycine receptor alpha 2)
- GLT8D2 (glycosyltransferase 8 domain containing 2)
- GPATCH2L (G-patch domain containing 2 like)
- GTF2H3 (general transcription factor IIH subunit 3)
- HDAC7 (histone deacetylase 7)
- HSD17B3 (hydroxysteroid 17-beta dehydrogenase 3)
- IFI35 (interferon induced protein 35)
- IGKV1D-13 (immunoglobulin kappa variable 1D-13)
- IL22 (interleukin 22)
- IL2RB (interleukin 2 receptor subunit beta)
- INA (internexin neuronal intermediate filament protein alpha)
- ITIH2 (inter-alpha-trypsin inhibitor heavy chain 2)
- KBTBD4 (kelch repeat and BTB domain containing 4)
- KIR2DL5A (killer cell immunoglobulin like receptor, two Ig domains and long cytoplasmic tail 5A)
- LCN2 (lipocalin 2)
- LINC00216 (long independently transcribed non-coding RNA 216)
- LOC100293532
- LRRC20 (leucine rich repeat containing 20)
- MANSC1 (MANSC domain containing 1)
- MAPK3 (mitogen-activated protein kinase 3)
- MPP3 (MAGUK p55 scaffold protein 3)
- MTMR10 (myotubularin related protein 10)
- MX2 (MX dynamin like GTPase 2)
- MYOC (myocilin)
- NEUROD2 (neuronal differentiation 2)
- NRIP3 (nuclear receptor interacting protein 3)
- ODF2 (outer dense fiber of sperm tails 2)
- OLFML1 (olfactomedin like 1)
- PAQR4 (progestin and adipoQ receptor family member 4)
- PHOX2B (paired like homeobox 2B)
- PLCXD1 (phosphatidylinositol specific phospholipase C X domain containing 1)
- PMEL (premelanosome protein)
- PMPCB (peptidase, mitochondrial processing subunit beta)
- PNPLA6 (patatin like domain 6, lysophospholipase)
- POU3F3 (POU class 3 homeobox 3)
- PRKCE (protein kinase C epsilon)
- PRPH (peripherin)
- PSG4 (pregnancy specific beta-1-glycoprotein 4)
- RESF1 (retroelement silencing factor 1)
- RNASEL (ribonuclease L)
- RNF121 (ring finger protein 121)
- RPS6KA1 (ribosomal protein S6 kinase A1)
- SAA4 (serum amyloid A4, constitutive)
- SAG (S-antigen visual arrestin)
- SERPINI2 (serpin family I member 2)
- SLC13A4 (solute carrier family 13 member 4)
- SLC25A40 (solute carrier family 25 member 40)
- SLC38A3 (solute carrier family 38 member 3)
- SPRR1B (small proline rich protein 1B)
- SREBF1 (sterol regulatory element binding transcription factor 1)
- STAG3L1 (STAG3 cohesin complex component like 1 (pseudogene))
- STAT4 (signal transducer and activator of transcription 4)
- STAT5A (signal transducer and activator of transcription 5A)
- STRA6 (signaling receptor and transporter of retinol STRA6)
- TANC2 (tetratricopeptide repeat, ankyrin repeat and coiled-coil containing 2)
- TFCP2L1 (transcription factor CP2 like 1)
- TGM5 (transglutaminase 5)
- TMCC2 (transmembrane and coiled-coil domain family 2)
- TMEM176A (transmembrane protein 176A)
- TRAPPC14 (trafficking protein particle complex subunit 14)
- TRPM2 (transient receptor potential cation channel subfamily M member 2)
- UPK2 (uroplakin 2)
- WNT2 (Wnt family member 2)
- XPC (XPC complex subunit, DNA damage recognition and repair factor)
- YWHAH-AS1 (YWHAH antisense RNA 1)
- ZNF195 (zinc finger protein 195)
- ZNF528 (zinc finger protein 528)

Gene set: sulindac sulfide-308
